PARP4
Homo sapiens, Harmonizome dataset CM4AI KOLF21J CRISPRi Gene Perturbation Atlas

poly (ADP-ribose) polymerase family, member 4. This gene encodes poly(ADP-ribosyl)transferase-like 1 protein, which is capable of catalyzing a poly(ADP-ribosyl)ation reaction. This protein has a catalytic domain which is homologous to that of poly (ADP-ribosyl) transferase, but lacks an N-terminal DNA binding domain which activates the C-terminal catalytic domain of poly (ADP-ribosyl) transferase. Since this protein is not capable of binding DNA directly, its transferase activity may be activated by other factors such as protein-protein interaction mediated by the extensive carboxyl terminus. [provided by RefSeq, Jul 2008] (NCBI Entrez Gene Database, 143)

Set type: gene perturbation
Association: gene-gene perturbation associations by differential expression of gene A following perturbation of gene B
Measurement: gene expression by RNA-seq

Increased expression (220):
PCDHA6, OR2A42, GLYAT, PEAR1, LRRC56, UCP3, UCP1, ARHGAP30, OLIG3, LILRB3, FOLR3, NANOS3, DUXB, ZNF436, CYP26C1, SLC22A16, HNF4A, FOLR1, PLEKHG7, ENPP6, NR1H4, ASB15, ADGRE3, NEU4, DIRAS2,
GYPB, LRRC63, OXT, SLC37A2, ATOH8, TAS2R13, MYO1G, SPX, GYS2, GSTT2, RTP3, MISP, WNT8B, NUGGC, ADAD1, OTUD6A, SUSD2, STRA8, ABCG5, LCN12, OCSTAMP, SOWAHB, LGI1, HIC1, ZC3H11C,
VCAN, PTH1R, GBP3, AVPR1B, ALX4, PNLIPRP1, ACER1, STX11, KRT81, TAF9B, VSIR, FYB1, C17orf114, SMIM35, OR52P1, STPG3, CCDC197, H2BC3, ELOA2, CALHM5, PPP1R2B, ARMH3, KLHDC7B, TMPRSS3, PKHD1,
PDE1B, S1PR5, DNASE2B, OR8D4, CLIP4, ZBTB16, C5orf52, PCDHB10, ARL5C, RHOXF2, RNPEP, KLRF1, ARL14EPL, SDR16C5, SYT15, SOAT2, ABCB11, TARM1, STPG1, PLB1, CCR3, PRR4, CCIN, KRT9, KLF2,
WFDC9, FBP1, SLC6A12, EMP1, NUPR1, SHISA8, TEKT1, CYP26B1, SMIM23, QNG1, CXCR5, GAL3ST2, PALMD, CNTF, RNF112, EDN1, NXNL1, CSTA, SERPINB11, ARR3, THBD, KLK6, QRFP, CSF1R, ORM1,
ROS1, TSPAN19, SERPINB8, LAMB3, PPP1R27, MB, SH2D1A, LYPD5, AKR7A3, CWH43, SAMD7, ACSBG2, HTR1B, SIGLEC15, SYNGR4, VAV1, CTSW, PLCD4, LRRC24, PCDHGB4, TOPAZ1, MC5R, LOXL4, ABCA10, SLC7A4,
NLRP8, MT1X, GCM1, VWC2L, UPB1, CYP4Z1, BANF2, LRRC74A, SHBG, APOL6, ATXN7L3B, SMYD1, PPEF2, BCAS1, JMJD4, DHRS9, FAM81B, RNASE6, NGB, OR9Q1, DBT, TOP2A, IRX4, HRG, SNX12,
TARBP2, ZNF433, RNFT2, TAFA1, SEMG1, CIB1, ADGRD2, CTPS1, GNGT2, OR1F1, RPL26L1, ZNF277, STUB1, ECHDC2, SYDE1, CELF4, APEH, DRD2, FAM131C, CASK, FAM151B, TMEM98, ZNF233, HIGD1A, CABLES2,
SCN9A, SPINT2, HNRNPU, NSDHL, TMEM179B, CMTM7, AGTRAP, PTGR1, LMF1, IPO13, UTRN, TCF15, PGAP6, PITPNM1, RND2, MAGEE1, MAMDC2, DAB1, PHETA2, ZNF862

Decreased expression (96):
- RTP1 (receptor transporter protein 1)
- FRMPD1 (FERM and PDZ domain containing 1)
- SLC28A1 (solute carrier family 28 member 1)
- ANGPT4 (angiopoietin 4)
- FAM153A (family with sequence similarity 153 member A)
- SLITRK3 (SLIT and NTRK like family member 3)
- IL15RA (interleukin 15 receptor subunit alpha)
- CACNA1G (calcium voltage-gated channel subunit alpha1 G)
- PTGDR (prostaglandin D2 receptor)
- MLKL (mixed lineage kinase domain like pseudokinase)
- SCG2 (secretogranin II)
- ZNF346 (zinc finger protein 346)
- TECTA (tectorin alpha)
- CNDP1 (carnosine dipeptidase 1)
- GLIS1 (GLIS family zinc finger 1)
- SLC30A9 (solute carrier family 30 member 9)
- RASA4B (RAS p21 protein activator 4B)
- CYTIP (cytohesin 1 interacting protein)
- DDX52 (DExD-box helicase 52)
- SERPIND1 (serpin family D member 1)
- EBF2 (EBF transcription factor 2)
- CCL27 (C-C motif chemokine ligand 27)
- COX8C (cytochrome c oxidase subunit 8C)
- PRTN3 (proteinase 3)
- LY6G6D (lymphocyte antigen 6 family member G6D)
- KRT86 (keratin 86)
- KLHL10 (kelch like family member 10)
- HLA-DMB (major histocompatibility complex, class II, DM beta)
- SUOX (sulfite oxidase)
- PDE11A (phosphodiesterase 11A)
- SAMD5 (sterile alpha motif domain containing 5)
- CHRNA9 (cholinergic receptor nicotinic alpha 9 subunit)
- TUBA3D (tubulin alpha 3d)
- IL31RA (interleukin 31 receptor A)
- RGS11 (regulator of G protein signaling 11)
- TRMT5 (tRNA methyltransferase 5)
- FAM186A (family with sequence similarity 186 member A)
- GLIPR1L1 (GLIPR1 like 1)
- H2BC26 (H2B clustered histone 26)
- MUC19 (mucin 19, oligomeric (gene/pseudogene))
- EPX (eosinophil peroxidase)
- SHISA4 (shisa family member 4)
- DNAJC6 (DnaJ heat shock protein family (Hsp40) member C6)
- TXK (TXK tyrosine kinase)
- DTD1 (D-aminoacyl-tRNA deacylase 1)
- STYXL1 (serine/threonine/tyrosine interacting like 1)
- STK17A (serine/threonine kinase 17a)
- SLC8A2 (solute carrier family 8 member A2)
- MRPS35 (mitochondrial ribosomal protein S35)
- SLC35A4 (solute carrier family 35 member A4)
- PIGB (phosphatidylinositol glycan anchor biosynthesis class B)
- VAMP7 (vesicle associated membrane protein 7)
- ZFYVE27 (zinc finger FYVE-type containing 27)
- OTUB1 (OTU deubiquitinase, ubiquitin aldehyde binding 1)
- TAF13 (TATA-box binding protein associated factor 13)
- PRKN (parkin RBR E3 ubiquitin protein ligase)
- RAB13 (RAB13, member RAS oncogene family)
- STK35 (serine/threonine kinase 35)
- GOLM1 (golgi membrane protein 1)
- PCSK2 (proprotein convertase subtilisin/kexin type 2)
- KLHL13 (kelch like family member 13)
- PON2 (paraoxonase 2)
- DNAAF11 (dynein axonemal assembly factor 11)
- BAX (BCL2 associated X, apoptosis regulator)
- NUDT12 (nudix hydrolase 12)
- MMP17 (matrix metallopeptidase 17)
- RNASEL (ribonuclease L)
- ACO1 (aconitase 1)
- MARF1 (meiosis regulator and mRNA stability factor 1)
- HAUS6 (HAUS augmin like complex subunit 6)
- PHLDB1 (pleckstrin homology like domain family B member 1)
- PARP4 (poly(ADP-ribose) polymerase family member 4)
- FSIP2 (fibrous sheath interacting protein 2)
- LAMA4 (laminin subunit alpha 4)
- HJV (hemojuvelin BMP co-receptor)
- GIPR (gastric inhibitory polypeptide receptor)
- SLC22A6 (solute carrier family 22 member 6)
- ATG101 (autophagy related 101)
- UBASH3B (ubiquitin associated and SH3 domain containing B)
- MTMR12 (myotubularin related protein 12)
- GOLPH3L (golgi phosphoprotein 3 like)
- ARL9 (ARF like GTPase 9)
- MYB (MYB proto-oncogene, transcription factor)
- TRMT10B (tRNA methyltransferase 10B)
- SEPTIN4 (septin 4)
- IWS1 (interacts with SUPT6H, CTD assembly factor 1)
- HPDL (4-hydroxyphenylpyruvate dioxygenase like)
- ANO7 (anoctamin 7)
- TBCK (TBC1 domain containing kinase)
- RPGRIP1L (RPGRIP1 like)
- SORT1 (sortilin 1)
- RAB3GAP2 (RAB3 GTPase activating non-catalytic protein subunit 2)
- CCZ1 (CCZ1 vacuolar protein trafficking and biogenesis associated)
- ARHGAP29 (Rho GTPase activating protein 29)
- CNGA4 (cyclic nucleotide gated channel subunit alpha 4)
- COQ9 (coenzyme Q9)
